Organism: Homo sapiens
Source: Enrichr library RNAseq Automatic GEO Signatures Human
Set type: genes differentially expressed between conditions of a GEO RNA-seq study

Up-regulated or higher (250):
AC025335.1, AC027682.1, AC131263.1, ACSF3, ADAM21, ADH1B, ADH6, AF111168.1, AFG2B, AKAP3, AL031664.1, ANKRD35, APOBEC3D, ARHGAP4, ARL9, ARPC5L, ASTE1, ATP5PBP5, BCAS1, BIN1, BMS1P16, BTN3A1, C11orf98, C15orf40, C1orf35,
C20orf144, C7orf25, C9orf40, CABCOCO1, CACNB1, CAND2, CBR3, CCDC28B, CD22, CDC37L1, CDH18, CDK11B, CEBPD, CEP41, CFAP58, CGAS, CH507-236L23.2, CH507-338C24.2, CLTA, COL17A1, COMTD1, CORO7-PAM16, COX5B, CRB1, CTAGE8,
CTC-487M23.8, CTPS1, CTU1, CYB5A, DBIL5P, DDX23, DNAH3, DNAJC27, DNM1P47, DOCK8-AS1, DOT1L, DUOX1, DUSP7, EFNB3, ERP29, ESM1, FAF1, FAHD2A, FAM180A, FAM193B, FAM222A, FAM222B, FAM86JP, FANK1, FBXL13,
FBXW10B, FCHO1, FCMR, FIRRM, FOSL1, FSBP, GCSHP3, GDF11, GOLGA3, GRAMD1B, GRTP1, H4C16, HAS3, HAUS8, HAVCR2, HECTD3, HIC1, HLA-J, HLX, HOXB2, HOXC9, HSCB, HTR1D, IER5L, IFT46,
ING1, IRAK4, IRX1, IZUMO4, JUN, KCTD13, KLC1, KMT2D, KNDC1, KRT8P14, KRTAP2-3, KRTCAP2, LAT2, LCA5L, LDLR, LDOC1, LIME1, MAST4, MEFV, METTL1, MOB3C, MPI, MRPL17, MRPS34, MSL3,
MTERF3, MYORG, NAP1L1P1, NBPF25P, NDUFA7, NPIPA5, NR4A2, NUBP1, NUDC, NUTM2D, OBSCN, ODAD4, PCDHGC4, PCID2, PHF7, PIK3R4, PISD, PIWIL4, PKP3, PMF1-BGLAP, PMS2P7, PODXL, POLN, POP4, PPIL6,
PRDX1, PROCR, PRPF31, PRPS1P2, PSMC1P1, QRFP, QRICH2, RASL11A, RCC1, RCL1, RGS11, RHEBP2, RNASEK-C17orf49, RNF39, RP11-104G3.2, RP11-12J10.3, RP11-166B2.1, RP11-234A1.1, RP11-613M10.8, RP11-632C17__A.1, RP11-762I7.5, RP11-792A8.3, RP13-582O9.6, RP4-740C4.5, RP5-1022E24.6,
RPL13AP7, RPL41P2, RPP25, RPS15, RPS25, RSPO3, RTN4RL2, RUBCNL, S1PR5, SART1, SART3, SBDSP1, SCARB1, SCNN1A, SEC13, SEMA6B, SEPTIN1, SHE, SLC22A20P, SLC29A1, SLC39A4, SNRNP70, SPA17, SPATA18, SPATA9,
SRCAP, SRP54-AS1, SRRT, ST8SIA1, ST8SIA5, STAMBPL1, SUGT1P1, SYNJ2, TEKT4P2, TEX14BP, TEX21P, THOC3, TIMMDC1, TMC4, TMEM11, TMEM130, TMEM169, TMEM229B, TMEM38A, TNFSF13, TOE1, TRIM7, TRIP10, TRIR, UFD1,
UHRF2, ULK4P3, UNC79, URGCP-MRPS24, USP36, WASHC2FP, WDR91, WFIKKN1, WNK4, YBX1P1, YBX1P10, ZBTB45P1, ZBTB7A, ZC3H12D, ZFHX2, ZKSCAN4, ZNF433, ZNF622, ZNF665, ZNF689, ZNF771, ZNF837, ZNHIT3, ZNRF2P2, ZSCAN31

Down-regulated or lower (250):
ABI3BP, ACSL5, ADAM17, ADAMTS15, ADRA2C, AF011889.5, ALDH1B1, ALDH1L2, ALOXE3, ARB2A, ARIH2OS, ARMCX3, ATP6V1E2, ATP6V1G2, AVL9, BEND6, BFSP1, BLOC1S5-TXNDC5, BLTP3A, BTBD8, BTF3L4P2, BZW2, C21orf140, C5orf24, C9orf43,
CASC3, CCDC102B, CCDC85A, CCNA2, CDKAL1, CH17-472G23.2, CH17-64J14.4, CH507-42P11.8, CHRNA9, CIP2A, CLIP4, CMAHP, CMTM4, CNST, COP1, CORT, COX15, CPNE8, CTA-253N17.1, CTD-2010I16.1, CTD-2331H12.5, DBNDD2, DDI2, DDX50, DENND1A,
DENND5A, DESI2, DGKI, DIAPH3, DNAH10, DOCK1, DPH3, DRC10, EDARADD, EFNA3, EFR3B, EIF2B3, EMSY, EPHA4, EPS15P1, ERC1, ERCC8, ERV3-1, ETFBKMT, FAM120C, FAM185BP, FAM231D, FBXO9, FER, FGF2,
FLVCR2, FRMPD3, FSIP1, GAD1, GALC, GAR1, GAS2L3, GDF7, GFAP, GLCCI1, GLRX, GNAQ, GOLPH3L, GRIA3, GS1-114I9.3, GSTCD, GVINP1, H2BC15, H4C15, HHIPL2, HIKESHI, HKDC1, HLTF, HOATZ, HPF1,
HPS5, HSD17B12, HSF2BP, HTT, HYCC1, IDH1, IKZF4, INSYN2A, IPO11, IQCN, IZUMO2, KCNJ11, KCNMB4, KCNT2, KDM4D, KIAA1958, KIF28P, KNSTRN, KY, LA16C-306E5.2, LGALS4, LINC03124, LMAN2L, LNPK, LRMDA,
LRRC46, LYSET, MACROD2, MED28, MED7, MEDAG, MEMO1, MEX3B, MFSD11, MLLT3, MTCP1, MTHFD2, NEK7, NEO1, NFIB, NLGN1, NPEPPS, NPHP1, NPR3, NRG1, NSUN4, NUBPL, NUDT4, NUDT7, NUTM2A,
OSCAR, OVGP1, PADI2, PARP11, PCYOX1L, PDXDC1, PET117, PGAP1, PGRMC2, PHTF2, PIGH, PIGU, PIK3R1, PITPNB, PLAC8, PMS1, PPP2R3C, PSD2, PYURF, RAB28, RALGPS2, RASL11B, RBBP9, RHEBP1, RNF150,
ROR1, RP11-111H13.1, RP11-123K3.4, RP11-234B24.6, RP11-435I10.4, RP11-468E2.1, RP11-61N20.3, RP11-777B9.5, RPS4XP16, RUMY3, SDAD1P1, SEC22A, SEC24A, SENP8, SERF1A, SERGEF, SHROOM3, SLC25A17, SLC28A3, SLC33A1, SLC38A2, SLC39A10, SLC7A6, SMAD9, SMIM11,
SMIM13, SNAI3, SOHLH2, SOS2, SPECC1L-ADORA2A, SPRYD7, STAU2, STEAP2, STK38, STMP1, TASP1, TENT2, TGM1, THADA, TLCD5, TMEM106B, TMEM50B, TNC, TOMM5, TRAM1L1, TRIM59, TRPC4, TRUB1, TTC12, TTC41P,
TTC9, TXNL4B, UBE2F-SCLY, USP13, VAMP4, VCL, VLDLR, WDSUB1, WEE1, XRN2, YWHAZP3, ZBTB26, ZBTB45P2, ZC3H6, ZFAND6, ZKSCAN7, ZNF20, ZNF235, ZNF454, ZNF487, ZNF501, ZNF572, ZNF716, ZNF878, ZNF879

Gene list: Smn2 Improve Longevity Atrophy GSE62540 1
Study: GSE62540
